Set: ASB16
Species: Homo sapiens
Database: Harmonizome dataset CM4AI KOLF21J CRISPRi Gene Perturbation Atlas
Description: ankyrin repeat and SOCS box containing 16. The protein encoded by this gene is a member of the ankyrin repeat and SOCS box-containing (ASB) family of proteins. They contain ankyrin repeat sequence and a SOCS box domain. The SOCS box serves to couple suppressor of cytokine signalling (SOCS) proteins and their binding partners with the elongin B and C complex, possibly targeting them for degradation. [provided by RefSeq, Jul 2008] (NCBI Entrez Gene Database, 92591)
Set type: gene perturbation
Association: gene-gene perturbation associations by differential expression of gene A following perturbation of gene B
Measurement: gene expression by RNA-seq

Increased expression (241):
CFAP99, FGD2, WDR87, SACK1A, CTRC, CELF6, SPINK6, FABP1, ZFP57, BTLA, ZNF467, SOX14, SLC6A3, SLC6A2, EIF4A1, LIPF, RS1, KLF14, GPR6, SRPX2, CFHR3, GJA4, CD6, AGTR1, TXLNB,
CASP4, DDN, ZBTB42, LYZL6, SERF1A, BIRC3, HPGD, OCSTAMP, F2, RFX6, BRICD5, HBZ, PTGS1, LGALS2, GIMAP7, KCNMB1, SH2D7, CCL5, GJB3, MTTP, PAX7, CACNA1B, LRG1, XCL2, GABRA6,
FAM86B2, TNFSF10, CPLX1, SPATA31G1, PLAAT2, PMIS2, TMOD4, OR6N1, PCDHGA9, KY, AVPR1A, ST6GALNAC2, PNLIPRP1, SPI1, KRT86, CPLANE2, RNF227, PRRT1B, LOC124902436, CFAP97D2, H4C12, CFAP90, LHFPL7, CIBAR2, LY6L,
CLEC20A, GARIN1A, ERFE, KRT80, LMNTD1, TMPRSS3, SLAMF9, GDF10, ADGRG1, TLR1, NHLRC1, IL4, DEPDC7, DNASE2B, GOLGA6L4, C3orf80, CHRD, CCR4, ATP2B3, WDR64, ASB4, GATA2, PARVG, KL, C4orf50,
TTC7B, PCDHGC4, MFRP, STPG1, PLB1, TNFRSF18, ACY3, CHIT1, CSPG4, HSPB2, ASTL, HSF5, KLK11, ESAM, KISS1, MUC17, PRSS55, PRSS53, GXYLT1, ADGRF1, FADS3, EPX, CARD9, ACKR2, TBC1D28,
ZC3H11D, TIGIT, P2RX7, LMOD3, RGS16, DYDC1, RGSL1, CDC20B, ETNPPL, KLF1, LAIR1, GML, CLEC4D, NACA2, MBOAT4, APOF, ENTPD8, FAM209A, CLEC4G, DUSP26, PYCARD, PCDHGB4, SLC6A17, PTPN22, CHRNB3,
PCDHAC2, OR8J1, SPDEF, IDI2, ISLR2, IRX4, PASD1, NEUROD2, LAMB3, NPY2R, UPK1A, SPAG8, MZB1, GALNTL5, TLDC2, EMCN, TP53I3, FGF7, TRIM64B, OCM, ANKRD2, TMEM86A, ABCD2, GCM2, SCNN1B,
APOL4, INCA1, AMN, NNMT, CCNO, LHB, TGM3, RGS4, CDH22, SDSL, TRIM7, RASA4, RTN4RL1, SOWAHD, RPS3A, ILF3, PIGM, CAMTA1, CCDC62, COX20, PRKCG, XRCC6, APPL1, ATP5MF, POLR3E,
ZMYM5, CD248, ATP6V0E1, PABIR3, SACK1F, FLCN, RBMXL1, L1CAM, MRAP2, SUV39H1, RPL35A, MRPS7, USP6, CSMD1, PCDHA4, RNASE1, TGFB1I1, CNIH4, NCS1, GNAI2, C1orf216, MCPH1, CFAP20, TOMM20, PSRC1,
WDR86, SFR1, CA12, USP36, TMEM38A, OLFM3, FGF13, ARHGEF1, MROH7, LGALS3BP, RPAP3, EPM2AIP1, BOLA1, TPMT, PFKP, SIRAL1

Decreased expression (112):
- DRP2 (dystrophin related protein 2)
- RANBP17 (RAN binding protein 17)
- LAG3 (lymphocyte activating 3)
- KIF1C-AS1 (KIF1C antisense RNA 1)
- KBTBD11 (kelch repeat and BTB domain containing 11)
- KLHL31 (kelch like family member 31)
- KCNH4 (potassium voltage-gated channel subfamily H member 4)
- FITM2 (fat storage inducing transmembrane protein 2)
- FBXL5 (F-box and leucine rich repeat protein 5)
- PDCL2 (phosducin like 2)
- IGFBP5 (insulin like growth factor binding protein 5)
- MIB1 (MIB E3 ubiquitin protein ligase 1)
- GABRB1 (gamma-aminobutyric acid type A receptor subunit beta1)
- MS4A12 (membrane spanning 4-domains A12)
- DCST2 (DC-STAMP domain containing 2)
- ZNF285 (zinc finger protein 285)
- ARSI (arylsulfatase family member I)
- OVCH2 (ovochymase 2)
- GSTT2 (glutathione S-transferase theta 2 (gene/pseudogene))
- KCNJ9 (potassium inwardly rectifying channel subfamily J member 9)
- HIC1 (HIC ZBTB transcriptional repressor 1)
- SERPINE1 (serpin family E member 1)
- NOXO1 (NADPH oxidase organizer 1)
- TLN2 (talin 2)
- TNNI1 (troponin I1, slow skeletal type)
- RASGRF2 (Ras protein specific guanine nucleotide releasing factor 2)
- DUXB (double homeobox B)
- SPOCK2 (SPARC (osteonectin), cwcv and kazal like domains proteoglycan 2)
- EDA2R (ectodysplasin A2 receptor)
- CTNNA2 (catenin alpha 2)
- INPP1 (inositol polyphosphate-1-phosphatase)
- UBALD1 (UBA like domain containing 1)
- SIGLEC15 (sialic acid binding Ig like lectin 15)
- INSL3 (insulin like 3)
- ELFN2 (extracellular leucine rich repeat and fibronectin type III domain containing 2)
- CDIP1 (cell death inducing p53 target 1)
- PLCD4 (phospholipase C delta 4)
- PSG9 (pregnancy specific beta-1-glycoprotein 9)
- CALCOCO1 (calcium binding and coiled-coil domain 1)
- CDH26 (cadherin 26)
- PFN4 (profilin family member 4)
- ADIPOR1 (adiponectin receptor 1)
- PLCZ1 (phospholipase C zeta 1)
- INSL6 (insulin like 6)
- ALOXE3 (arachidonate epidermal lipoxygenase 3)
- BTNL9 (butyrophilin like 9)
- PHOX2A (paired like homeobox 2A)
- GOLGA8H (golgin A8 family member H)
- TMED6 (transmembrane p24 trafficking protein 6)
- CCNDBP1 (cyclin D1 binding protein 1)
- H2BC17 (H2B clustered histone 17)
- PRDM7 (PR/SET domain 7)
- CFAP141 (cilia and flagella associated protein 141)
- SHISAL1 (shisa like 1)
- ERVW-1 (endogenous retrovirus group W member 1, envelope)
- CTNND2 (catenin delta 2)
- STOX1 (storkhead box 1)
- PTAR1 (protein prenyltransferase alpha subunit repeat containing 1)
- CLPP (caseinolytic mitochondrial matrix peptidase proteolytic subunit)
- ARF4 (ARF GTPase 4)
- UACA (uveal autoantigen with coiled-coil domains and ankyrin repeats)
- GPR107 (G protein-coupled receptor 107)
- NKX3-1 (NK3 homeobox 1)
- COMMD3 (COMM domain containing 3)
- IAPP (islet amyloid polypeptide)
- MEP1B (meprin A subunit beta)
- POLR1C (RNA polymerase I and III subunit C)
- DNAH7 (dynein axonemal heavy chain 7)
- BACE1 (beta-secretase 1)
- UBR4 (ubiquitin protein ligase E3 component n-recognin 4)
- MZF1 (myeloid zinc finger 1)
- CFAP58 (cilia and flagella associated protein 58)
- FXYD1 (FXYD domain containing ion transport regulator 1)
- TDRD3 (tudor domain containing 3)
- SORBS2 (sorbin and SH3 domain containing 2)
- ZMAT1 (zinc finger matrin-type 1)
- CERT1 (ceramide transporter 1)
- H4C9 (H4 clustered histone 9)
- ZNF496 (zinc finger protein 496)
- WASF2 (WASP family member 2)
- GHRHR (growth hormone releasing hormone receptor)
- DYDC2 (DPY30 domain containing 2)
- FAM20A (FAM20A golgi associated secretory pathway pseudokinase)
- PDE8A (phosphodiesterase 8A)
- ZC2HC1A (zinc finger C2HC-type containing 1A)
- WWC1 (WW and C2 domain containing 1)
- ZRSR2 (zinc finger CCCH-type, RNA binding motif and serine/arginine rich 2)
- SEC14L5 (SEC14 like lipid binding 5)
- RNF114 (ring finger protein 114)
- LCOR (ligand dependent nuclear receptor corepressor)
- TBX6 (T-box transcription factor 6)
- DPY19L4 (dpy-19 like 4)
- H4C1 (H4 clustered histone 1)
- SLA (Src like adaptor)
- FOXL2 (forkhead box L2)
- SH3GL1 (SH3 domain containing GRB2 like 1, endophilin A2)
- NDNF (neuron derived neurotrophic factor)
- THBS1 (thrombospondin 1)
- ADCY2 (adenylate cyclase 2)
- ZNF420 (zinc finger protein 420)
- ZNF551 (zinc finger protein 551)
- UBE3B (ubiquitin protein ligase E3B)
- ORC2 (origin recognition complex subunit 2)
- VSIG10L (V-set and immunoglobulin domain containing 10 like)
- ITFG1 (integrin alpha FG-GAP repeat containing 1)
- RIPOR2 (RHO family interacting cell polarization regulator 2)
- SESN2 (sestrin 2)
- SEM1 (SEM1 26S proteasome subunit)
- IFT38 (intraflagellar transport 38)
- HJURP (Holliday junction recognition protein)
- MCM6 (minichromosome maintenance complex component 6)
- GAS2L1 (growth arrest specific 2 like 1)
